BRD-A16700644_ISOXSUPRINE HYDROCHLORIDE_PC3_6.0_h_10.0_um
Homo sapiens, Harmonizome dataset LINCS L1000 CMAP Signatures of Differentially Expressed Genes for Small Molecules

Set type: small molecule perturbation
Association: gene-small molecule associations by differential expression of gene following small molecule perturbation
Measurement: gene expression by L1000 assay

Increased expression (23):
1060P11.3, ADH1B, C3, CD55, CHI3L1, CP, CPE, CSRP1, CXCL2, DCLK1, FAIM, GLRX, HMOX1, ISOC1, LIMCH1, LPL, NFIB, PDZD2, POSTN, PXDN, SFRP1, SOBP, SOX11

Decreased expression (8):
ACTN1, ALCAM, CYP1B1, HLA-B, KRAS, PSPH, SERPINB2, SERPINE1
